Gene list: CTRC
Species: Homo sapiens
Database: Harmonizome dataset LINCS L1000 CMAP CRISPR Knockout Consensus Signatures
Description: chymotrypsin C (caldecrin). This gene encodes a member of the peptidase S1 family. The encoded protein is a serum calcium-decreasing factor that has chymotrypsin-like protease activity. Alternatively spliced transcript variants have been observed, but their full-length nature has not been determined. [provided by RefSeq, Jul 2008] (NCBI Entrez Gene Database, 11330)
Link: https://ncbi.nlm.nih.gov/gene/11330
Set type: gene perturbation
Association: gene-gene associations by differential expression of gene A following perturbation of gene B
Measurement: gene expression by L1000 assay

Increased expression (250):
BMP4, S100A8, OLFM4, DNAJA3, NMU, RAD23B, CDCA4, TMEM158, S100A12, H1-0, HMGCS1, PRDX2, SNCA, PDIA3, SLC6A8, EIF5A, HBB, LTF, IL7R, ERAP2, PAN2, S100A9, FCN1, LYZ, RPS4Y1,
PCP4, LOX, ADD3, LMNB1, LCN2, SUB1, LGALS13, AHSP, EIF1AY, MMP9, GBP1, F12, PF4, NUCKS1, BIRC5, DUT, LXN, KRT13, FHL1, CD48, DEFA4, NTS, C1R, TAF15, SELL,
GYPC, FBXO11, CEACAM8, AKAP12, LEF1, PPBP, HHEX, ANXA6, HBD, TMEM106B, ALAS2, CCDC47, NRN1, ZHX2, DSG3, HMBS, DNTT, PLBD1, ACP3, BCL11B, ENO2, GANAB, TSPAN13, NIBAN1, DDR2,
DHRS3, MSL1, SERPINE2, GTPBP8, BEX1, NELL2, MNDA, SOX11, HIRA, ITGAE, SPOCK1, METRN, SERPINB9, DUOX2, IKZF1, ARG1, ALOX12, BANK1, CST7, CDH3, PI3, MAD2L1, IFITM2, DLST, SLC4A1,
CXCL12, RPA2, ITGA8, MS4A1, VPREB3, CST3, GGH, IFITM1, ARHGEF4, GNPTAB, DLGAP5, CIAO3, LTB, SMARCD2, IFITM3, PACSIN3, CD36, FSD1, FCER1A, NTRK2, CCNB2, AAGAB, PRMT1, KDM5D, CAMP,
GNG10, TRAPPC3, CLEC2B, OAZ2, NMT2, S100A7, CD2, APOBEC3A, CPVL, PKIG, RHOB, CD27, DCK, PRPF19, HERC5, RAPSN, IGFBP2, FZD6, ALDH3B2, RASGRP2, GINS1, FABP6, PGLYRP1, AMD1, HMMR,
PIGB, SELENBP1, EPB42, AKR7A3, APMAP, ALDH3A1, TXNIP, CSK, HP, COPS7A, MPO, PITX1, FYB1, PRIM1, TSNAX, CASP1, OIP5, MMP12, DNAJC7, CHAC1, SV2A, BPI, XK, SCD5, IL13RA2,
LAPTM5, SPINK4, TRMT5, MCUB, LY6D, AOX1, KLRB1, LMOD1, TMPRSS11E, ELOVL6, RNASE6, RNASE2, ITGB3, SRBD1, TENT5C, ECHDC2, F2R, TMED9, MSMO1, SPINK5, LEPR, FPR1, LBR, APOC1, TIMM9,
FCMR, SRD5A1, PRF1, DEFA6, NEK2, FPGS, BCL2, GZMK, ALDH4A1, IFI16, NT5DC2, EPHA1, FHIT, CHPT1, PPP3CB, MAX, BMI1, SORD, RAB27A, KRT15, SPARC, RLIG1, ZBTB18, CSGALNACT1, AKR7A2,
LAPTM4A, RBM8A, SRP9, NCKAP1L, PITX3, RAG1, NHERF1, TCL1B, ZDHHC4, CD52, JCHAIN, CD247, ABHD10, TAL1, ITK, SERPIND1, DHFR, GOLPH3L, UBE2E1, CTSK, IKBKE, ADH1B, HACL2, HSPB1, TRIM14

Decreased expression (250):
SPRED2, HSPA1A, RGCC, SCGB2A1, KRT7, ADO, PLAAT3, AMIGO2, AKR1C2, DEFB1, APOD, RBM47, ACTA2, MEIS1, SIK1, HERPUD1, LAMC2, EGR2, POSTN, AKR1C1, EFHD1, KRT14, CPM, TIMM22, SLC20A1,
SH3BP4, CLDN10, MGLL, PEG3, TSPAN8, NCALD, SLC31A2, TM4SF1, OXA1L, COL15A1, NEDD9, SCGB1D2, TXN, HNMT, IFI27, HMOX1, SEMA3C, IL1R1, MUC5B, XIC, SNAI2, ADGRG2, RAB40B, IER5, HLA-DQA1,
AQP3, ABCG1, ADGRF5, FN1, MAF, FTH1, RAMP1, LAMB3, ATXN1, PLLP, GRAMD2B, TIPARP, RALB, CDKN1A, C14orf132, SETBP1, MYO1B, PER2, ADAMTS5, KRT17, FNDC3B, PFKP, NEU1, UPK1B, SCGB2A2,
KRT18, TFPI2, GADD45A, LIMCH1, MYOF, HSPA6, OSBPL1A, DNAJB2, EGLN3, RCAN2, S100A11, UCP2, COL3A1, TCTA, SHTN1, PIP, RAB9A, MUC16, TIMM17B, CMAHP, NRBF2, ANXA4, DSP, TOX3, CLEC3B,
DKK1, TBC1D12, SPAG9, HACD2, CYP27B1, DMD, TPPP3, TNFRSF10B, KLF6, MIR22HG, NT5E, RAPGEF5, TUBB2B, BCAR3, SPINK1, AGTR1, ITGAV, MAOB, UVRAG, KIF13B, LPAR1, SERPINA5, EIF5, MAST4, RIN2,
DUSP10, IGF1R, PUDP, TTC39A, PLXNA1, CES1, CRYAB, DDX21, RFTN1, JMJD1C, SASH1, ISLR, EPCAM, OLFML3, DOCK9, AKAP9, PICALM, MET, GOT1, TUBB2A, FRMD4B, IRS1, HOPX, KDM6A, SGPP1,
SLC39A6, SERPINA1, COL9A3, CYP1B1, NCOR2, PDGFD, PODXL, SPATS2L, RBMS1, ITM2A, ANKRD12, INAVA, PBX3, NPC1, USP9X, PKD1P1, ANK3, RRAD, MFAP5, GAREM1, INHBB, LMNA, BPIFA1, MTUS1, SLC36A1,
CYP4B1, GRB7, SLC2A3, ATP6V1C1, EVI5, WASL, LGALS3, BCAS1, FOLR1, RBPJ, ANPEP, BTG2, AKR1B1, SEC14L1, PRSS23, IL6R, CPD, SFTPB, PLCE1, RASGRP3, CYB5R1, RPS6KA2, LITAF, ANXA5, RELB,
IGF2R, FXYD2, PLCL1, GPNMB, OGDHL, LAMA2, MAFG, SYNJ2, MYRF, SMAD7, INPP4B, NELL1, MPC1, KLHL24, KLF4, CBX1, JAK1, CYP26B1, GAB2, ELL2, FMOD, PERP, DYNLL1, ELF4, VEGFA,
MAN2A1, TJP2, RRAGD, PSEN1, OSBPL9, PELI1, PBLD, SGK1, DDA1, HSPA4L, KRT23, GAS2, PIEZO2, GABARAPL1, HSPH1, FA2H, UBR4, FSCN1, SPRY1, SEMA5A, SQSTM1, PRNP, QPRT, MOBP, FHL2
